Organism: Homo sapiens
Source: Enrichr library Sciplex Drug Perturbation Signatures 2025
Set type: genes differentially expressed after treatment with a drug or compound
Resource: https://jaspar.elixir.no/

Up-regulated or higher (499):
SRSF4, ATAD2B, HRNR, CUEDC1, ATP5MJ, INSIG1, DCLK1, GSPT1, ZNF609, PRLR, CLSTN2, CLTC, TRIOBP, CA12, SFXN2, RAP1B, DNAJB6, SLC20A2, SEPTIN11, MAP3K1, CEP78, SORCS2, KRT19, SPTAN1, OSGIN2,
COX6C, ATP1A4, ACTN4, SERPINA3, NRCAM, PIK3CB, SIPA1L2, ASF1B, GPRC5A, LY6E, ATP5MC3, EZR, NRAS, ATRX, TNPO1, MYB, SNTB2, CKAP4, NXNL2, TMEM64, LSM4, THADA, PIGX, ZMYND8, PAQR4,
RPS21, VCP, DPM1, SCD, LAMP2, HMGCR, TSPAN14, SIK3, P4HB, LOC112694756, TPD52L1, COPB2, SLC4A10, DHX29, PKIB, SGSM2, ITPRID2, RHOC, LMX1B, RAB31, CCND3, SYTL4, PKM, PARK7, SCARB1,
PBX3, CTTN, DDX52, HSPA8, OSBPL10, SLC26A2, THRB, SUSD6, YWHAZ, ABCA5, TBC1D5, NELFB, NECTIN2, SEMA3C, MAN1A1, RPL15, S100A11, MYO10, RPS3, NAV2, SYNPO2, PGR, GTF2IRD1, OTUB1, PLCB4,
SCAMP2, HSPA4, TADA3, SPATS2, ITFG2, RALGAPA1, EDEM3, STXBP5, FRMD4A, POMT2, DNMBP, NAALADL2, ZFAND3, MUSK, CEP192, TRIM37, PPIB, FNBP4, TMEM141, SH3GLB2, CDK12, BBLN, ADAMTS9, FAF2, NINL,
UBA52, MDGA2, MSI2, DLG5, PDLIM5, ZBTB4, WIPI1, CLASP1, TRIM4, ARHGEF3, CAMTA1, GPAA1, CDC42SE2, CDCA4, CD81, HECW2, WDR45, PSMC6, TAF4, MBNL1, PRKCE, SARS2, PSMD5, RSL1D1, SSR4,
TIAM1, RPL23, RPL7L1, CREBBP, GATA3, SCUBE2, CPEB3, PSD4, PHF21A, PRDM6, LRP1B, SACS, GMDS, TEX14, KCNK6, TM9SF3, KRT8, LMBR1, CCND1, FRK, GLCCI1, AFF1, AMZ1, ARHGAP29, CCDC6,
ANKRD28, ATP5F1B, PRSS23, POLD3, NAT8, TEAD1, STK4, TFF1, HSPB1, ANKRD17, COMT, CCAR1, SLC39A6, SBNO1, SEC16A, TMEM131, MYOF, PCMT1, MTREX, NHS, FERMT2, IGF1R, JUP, VAV3, MPV17,
PNKD, PHLPP1, METTL9, EVPL, VPS41, AFDN, SERPINE1, SEC24D, BTBD7, RPF2, HIPK1, SLC1A5, CD59, NMT1, SPPL2A, HERC4, PIP5K1A, KDELR1, NUCKS1, MGP, FBXO34, NSMCE2, RSU1, CHD8, COL21A1,
PPDPF, ZNF804B, GNGT1, EPS8, VMP1, FUBP3, AHDC1, PGRMC1, GNAS, DCBLD2, R3HDM1, LDLR, NHERF1, RAD23B, PRSS8, EIF5, ATP6AP1, RPL37A, KIAA1217, LMNB2, PHB1, ATP6V0B, MBOAT1, ZMYM4, WDR11,
PERP, SUCO, PPP1R13B, UBE2D2, IFNAR1, LARGE1, REEP3, DDHD1, TBX2, NDUFB9, PDLIM1, TMPRSS4, KAT6B, DST, SPDEF, ABCA12, GREB1, RET, MACROD2, MACF1, SIDT1, HEATR5B, ULK1, PHKB, ZNF367,
MRRF, RBM6, FASN, PLEC, SLTM, ANKS1A, NDUFV3, CELSR2, CXXC5, COX8A, RHOBTB3, PSMB5, DHDDS, UBA6, TUBB, FREM2, KRTAP11-1, DIAPH1, SPINT2, LSG1, P4HA1, DDAH1, RPRD2, STAM, RTN3,
PDXDC1, ZNF516, UBL4A, EMP2, DSPP, NCOR2, TMSB10, LONRF2, IRS1, PSMD14, NOS1AP, SLC71A2, FDFT1, BSG, PGAP1, RPRD1A, ELOVL2, NECTIN1, SF3B2, CADPS2, PCYOX1, ENO1, RNF149, SLC27A4, NEMP1,
EIF2AK3, ARID2, DOP1B, TMBIM4, CSTPP1, JARID2, MCC, DNM2, ZMYM5, CLDN3, BMP5, KRT18, EFR3B, NTN1, LRRC58, ANKS1B, INHBA, ABHD2, ELOVL5, ZNRF2, SYNE2, EHBP1, NUP107, MACROH2A1, TAGLN2,
CAPN8, OAZ1, CCT4, TRERF1, SULF2, PREPL, TUBD1, SDK1, GAN, LITAF, MAPK14, SAP130, SGPP1, CBX5, TUBA1B, FZD6, EEF2, NFATC3, PALLD, CDC42, TMEM44, SUGP2, CLTB, SIPA1L1, FMN1,
PLEKHA6, FAM120AOS, ACTG1, PI4KB, BCL2, RHOB, TAX1BP1, XPR1, CLIC4, CD63, PTPN4, MAZ, CST3, NCKAP5, VEZT, CPNE3, EVI5, CDC27, ATRNL1, ADCY9, GRHL2, GALNT6, SLC25A1, SYT12, ETV6,
ZDHHC24, TOP2A, COMMD1, MYCBP2, ARL15, ESPN, SORT1, WNK1, PSME4, DHCR7, RAB11FIP1, SLC24A3, FA2H, EEF1A2, NCEH1, GAPDH, EVL, VPS72, GALNS, RPL18, NRIP1, CRCP, AHCYL2, MAD1L1, CHSY1,
NME1, FAM168A, DYM, PPIF, CCT3, KDM4A, TFF3, ACIN1, GPHRA, AKR7A2, WDR6, SEC24B, CYP20A1, OVOL2, CDV3, THSD4, TPM1, CSNK1A1, SETD2, RARA, INVS, MYBL1, CD9, ANKRD44, TMEM164,
TIMP1, UBR4, KMT2A, TM7SF3, TANC2, TYW1B, STAT3, PRDX4, SPPL3, AREG, ZHX3, ERP44, KCTD20, RAB20, IGSF1, CRTC1, DOK7, ATXN7L1, FOXK2, PKP4, RBM15, SOS1, HIPK2, SDC4, RABGAP1,
FZR1, KPNB1, DNAJC5, UBE4B, BUB3, WDR26, PIK3R1, PPM1E, SCAPER, MTOR, JAK2, TMEM238, VPS13B, SLC9A2, HNRNPR, NCK2, ATP6V1H, PTMA, CTSD, RMND1, PATJ, UNK, USP3, STXBP3

Down-regulated or lower (499):
ABI2 ABR ACBD6 ACSL3 ACYP2 ADAMTS19 ADAR ADIPOR2 ADNP ADPGK AFAP1 AFF4 AFG2A AGAP1 AGR2 AK1 AKAP10 AMOTL2 ANK3 ANKRD11 ANKRD12 APBB2 APPBP2 ARFGEF2 ARFIP1
ARHGAP35 ARID1A ARID4B ARSG ASH1L ATAD2 ATG7 ATP2B1 ATP5F1E ATP9A ATXN3 B4GALT1 BCAS3 BCAS4 BMP7 BPTF BRD3 BRIP1 BRWD1 C2CD3 CACNA1D CACNG4 CALCR CAMK2G CBFA2T3
CCDC125 CCDC14 CCDC170 CCNT1 CCSER1 CDH15 CDK6 CEBPZ CELF1 CELSR1 CENPF CEP89 CERT1 CFDP1 CHD3 CHD6 CHEK2 CHKA CHPF CHURC1 CLINT1 CLIP1 CLSTN1 CMYA5 CNKSR3
COBLL1 COMMD10 CORO1B COX6A1 CPA6 CPT1A CREB3L2 CRIM1 CRYBG1 CSDE1 CTNND2 CTSH CUX1 CYB561 CYRIB DAAM1 DAG1 DCAF7 DCDC2 DDX6 DEK DENND1B DENND4C DEPDC5 DHX15
DIAPH2 DIP2B DNM1L DOCK5 DPYD DYNC1H1 EEF1D EHMT1 EID1 EIF3A EIF5B ELOVL6 EMCN EPB41L5 EPCAM EPHA4 ERBB3 ERGIC1 ESD ESR1 EXOC4 EXT1 EZH2 FAF1 FAM120C
FAM13B FAM174B FAM177A1 FANCA FANCC FBXL18 FBXL20 FGF12 FGF13 FHIP1A FLOT1 FOXP1 FUT8 GABPB1 GALNT10 GAPVD1 GFRA1 GGA2 GLE1 GLG1 GLYR1 GNAQ GNPDA1 GNPNAT1 GOLGA2
GPATCH2 GPATCH8 GRB2 GREB1L GSE1 GSK3B H2BC5 HACD3 HCFC1 HDHD3 HELZ2 HIVEP3 HLCS HMGN1 HNRNPC HNRNPLL HNRNPUL1 HP1BP3 HSH2D HSPA9 HUWE1 IFI27 IFI6 IFITM3 IGBP1
IGFBP4 IGFBP5 IMMP2L INSR INTS2 INTS8 IPO7 ISG15 ISG20L2 ITPR2 JMJD1C KIF3B KIF5B KMT2C KPNA1 KRT80 KYNU LARP1 LARP4B LATS1 LDLRAD4 LGALS3BP LIN7A LNPEP LRBA
LRIF1 LRMDA LRP10 LRP5 LRPPRC LRRC1 LRRC41 LSM14A MACC1 MALRD1 MAN1A2 MAP2K4 MAP3K9 MAP4K4 MBD5 MBTPS1 MCM9 MECP2 MED13 MED13L MEF2A MIA3 MICU2 MIER1 MKLN1
MMAB MROH1 MRPL13 MRPS35 MRTFA MTDH MUC16 MYADM MYH14 MYO16 MYO1B MYO1D MYO5C MYO6 N4BP3 NACA NAP1L1 NAV1 NBAS NBEA NCOA1 NCOA2 NCOA3 NEBL NECAB1
NEDD9 NFAT5 NOP58 NOTCH3 NPAS3 NPEPPS NPM1 NR2F2 NR3C1 NRP1 NUFIP2 NUP210 OLA1 PABPC1 PACS1 PACSIN2 PAFAH1B1 PAN3 PAPSS2 PARD3 PARD3B PARD6B PARP14 PAWR PBX1
PCDH7 PCNX1 PCSK6 PDE7A PDZD8 PDZRN3 PEX26 PFKFB3 PHACTR2 PHACTR4 PHC3 PHIP PIAS1 PIEZO1 PIK3C2A PKN2 PLEKHA5 PLXDC2 PLXNA4 PMEPA1 PODXL POLR2A PPFIA1 PPM1G PPP1R21
PREX1 PRICKLE2 PRKCA PRKCI PRPF40A PRRC2A PRRC2B PSMD6 PSME1 PTPRF PTPRG PTPRK PTPRS PXDN R3HDM2 RAB1A RAB2A RABGAP1L RAD51B RAD9A RALGAPA2 RALY RANBP2 RANBP9 RAP1A
RASGRP1 RBFOX2 RBL2 RBM39 REV3L RIN2 RNASE12 RNF150 RNF19A RNF213 RNF216 RORA RPL12 RPL13A RPL18A RPL30 RPL34 RPL35A RPL36 RPLP1 RPLP2 RPS11 RPS18 RPS29 RPS5
RPS6 RPS6KA5 RPS6KB1 RPS6KC1 RPS8 RRBP1 RRP1B RRP36 RSRC2 RSRP1 RYBP RYK SAMD12 SASH1 SATB2 SCAF11 SCARB2 SEC11A SEC23A SEC31A SELENBP1 SELENOS SENP6 SEPHS2 SEPTIN6
SEZ6L2 SF3B3 SFMBT2 SFXN1 SGCG SH3RF1 SHANK2 SHTN1 SIL1 SKIL SLC19A1 SLC25A21 SLC25A25 SLC38A1 SLC43A2 SLC7A2 SLC9A7 SMAD3 SMARCC1 SMCHD1 SMG1 SMIM14 SMIM44 SMURF1 SMYD3
SON SP100 SPATS2L SPTLC2 SPTSSB SQSTM1 SREBF2 SRGAP1 ST3GAL1 ST8SIA4 STAT1 STK24 STX8 SUCLG2 SUMO2 SUPT6H SUZ12 SYCP2 SYNCRIP SYTL2 TAF1 TAF1B TATDN1 TBC1D9 TBCA
TBL1X TBL1XR1 TCF7L2 TENM3 TET3 TGFB2 THEM6 THRAP3 TJP1 TLK1 TLK2 TM7SF2 TMEM135 TMEM150C TMSB4X TNRC6C TOM1L2 TOP1 TOP2B TOR1AIP1 TPRA1 TRIM27 TRIM33 TRIM56 TRIP11
TRIP12 TRPM7 TSC22D1 TSC22D2 TTC3 TTLL10 TUG1 TUT7 TXNRD1 UBE2E2 UBE2N UBE2Z UBE3A UBN2 UBR2 UBR5 UBTF UBXN4 URI1 USP24 USP48 USP8 VPS53 VTI1A WASF2
WDPCP WDR59 WWC1 WWC3 WWOX WWP1 WWP2 XPO1 XPO4 XRN1 YAF2 YWHAB YWHAE ZC3H14 ZFHX3 ZHX2 ZKSCAN1 ZMIZ1 ZMYM2 ZMYND11 ZNF217 ZNFX1 ZNRF1 ZSWIM6

Gene set: MCF7 2-METHOXYESTRADIOL 10NM 24H
